CPC012 A375 6H-BRD-K07023879-10.0
Homo sapiens, Enrichr library LINCS L1000 Chem Pert

Set type: genes differentially expressed after treatment with a drug or compound
Resource: https://clue.io/

Up-regulated or higher (107):
- EMC7 (ER membrane protein complex subunit 7)
- CCND2 (cyclin D2)
- KIF5C (kinesin family member 5C)
- GREM2 (gremlin 2, DAN family BMP antagonist)
- GRM8 (glutamate metabotropic receptor 8)
- REX1BD (required for excision 1-B domain containing)
- HEMK1 (HemK methyltransferase 1, mitochondrial release factors N(5)-glutamine)
- ADRA2B (adrenoceptor alpha 2B)
- SMNDC1 (survival motor neuron domain containing 1)
- UBQLN2 (ubiquilin 2)
- GPSM3 (G protein signaling modulator 3)
- APEH (acylaminoacyl-peptide hydrolase)
- ARHGAP33 (Rho GTPase activating protein 33)
- ADH5 (alcohol dehydrogenase 5 (class III), chi polypeptide)
- CDKN2D (cyclin dependent kinase inhibitor 2D)
- CAT (catalase)
- EZH2 (enhancer of zeste 2 polycomb repressive complex 2 subunit)
- HDC (histidine decarboxylase)
- CD6 (CD6 molecule)
- CACNG4 (calcium voltage-gated channel auxiliary subunit gamma 4)
- AASS (aminoadipate-semialdehyde synthase)
- CD44 (CD44 molecule (IN blood group))
- PLCE1 (phospholipase C epsilon 1)
- TCP10L3 (t-complex 10 like 3 (pseudogene))
- DCAF10 (DDB1 and CUL4 associated factor 10)
- SYK (spleen associated tyrosine kinase)
- CACNG5 (calcium voltage-gated channel auxiliary subunit gamma 5)
- NOX4 (NADPH oxidase 4)
- EPOR (erythropoietin receptor)
- ABCA4 (ATP binding cassette subfamily A member 4)
- ARID5A (AT-rich interaction domain 5A)
- CARMIL1 (capping protein regulator and myosin 1 linker 1)
- ANP32A (acidic nuclear phosphoprotein 32 family member A)
- ALDH1L1 (aldehyde dehydrogenase 1 family member L1)
- AP2S1 (adaptor related protein complex 2 subunit sigma 1)
- ARHGAP35 (Rho GTPase activating protein 35)
- UBE2C (ubiquitin conjugating enzyme E2 C)
- GPR22 (G protein-coupled receptor 22)
- ATP2B1 (ATPase plasma membrane Ca2+ transporting 1)
- TCERG1 (transcription elongation regulator 1)
- GMCL1 (germ cell-less 1, spermatogenesis associated)
- BCL2L14 (BCL2 like 14)
- HSD17B11 (hydroxysteroid 17-beta dehydrogenase 11)
- CTF1 (cardiotrophin 1)
- NABP1 (nucleic acid binding protein 1)
- ATP11A (ATPase phospholipid transporting 11A)
- HNF4G (hepatocyte nuclear factor 4 gamma)
- ART1 (ADP-ribosyltransferase 1)
- JPT2 (Jupiter microtubule associated homolog 2)
- DUSP5 (dual specificity phosphatase 5)
- ADAM11 (ADAM metallopeptidase domain 11)
- ARHGEF3 (Rho guanine nucleotide exchange factor 3)
- MACROH2A1 (macroH2A.1 histone)
- PHKB (phosphorylase kinase regulatory subunit beta)
- BCLAF1 (BCL2 associated transcription factor 1)
- CBLL1 (Cbl proto-oncogene like 1)
- FMO2 (flavin containing dimethylaniline monoxygenase 2)
- BMP15 (bone morphogenetic protein 15)
- DR1 (down-regulator of transcription 1)
- ASRGL1 (asparaginase and isoaspartyl peptidase 1)
- CPD (carboxypeptidase D)
- GRM5 (glutamate metabotropic receptor 5)
- FERRY3 (FERRY endosomal RAB5 effector complex subunit 3)
- PRCP (prolylcarboxypeptidase)
- AKT1 (AKT serine/threonine kinase 1)
- ATP1A1 (ATPase Na+/K+ transporting subunit alpha 1)
- H2BC4 (H2B clustered histone 4)
- AMDHD2 (amidohydrolase domain containing 2)
- EIF1AX (eukaryotic translation initiation factor 1A X-linked)
- JUN (Jun proto-oncogene, AP-1 transcription factor subunit)
- AURKA (aurora kinase A)
- AK2 (adenylate kinase 2)
- C2CD5 (C2 calcium dependent domain containing 5)
- NR0B1 (nuclear receptor subfamily 0 group B member 1)
- ASIC2 (acid sensing ion channel subunit 2)
- MNAT1 (MNAT1 component of CDK activating kinase)
- APPBP2 (amyloid beta precursor protein binding protein 2)
- PTK2B (protein tyrosine kinase 2 beta)
- DDX31 (DEAD-box helicase 31)
- EIF2S2 (eukaryotic translation initiation factor 2 subunit beta)
- NR0B2 (nuclear receptor subfamily 0 group B member 2)
- NOS3 (nitric oxide synthase 3)
- FBXL12 (F-box and leucine rich repeat protein 12)
- ADCY2 (adenylate cyclase 2)
- EHD2 (EH domain containing 2)
- ADRA2A (adrenoceptor alpha 2A)
- CCL25 (C-C motif chemokine ligand 25)
- CCDC59 (coiled-coil domain containing 59)
- CYP3A7 (cytochrome P450 family 3 subfamily A member 7)
- CRBN (cereblon)
- PAX4 (paired box 4)
- EN1 (engrailed homeobox 1)
- DBH (dopamine beta-hydroxylase)
- CDHR1 (cadherin related family member 1)
- C11orf71 (chromosome 11 open reading frame 71)
- ADAM10 (ADAM metallopeptidase domain 10)
- COPZ2 (coat protein complex I subunit zeta 2)
- GPD2 (glycerol-3-phosphate dehydrogenase 2)
- EI24 (EI24 autophagy associated transmembrane protein)
- CREB1 (cAMP responsive element binding protein 1)
- CD40 (CD40 molecule)
- TRIM13 (tripartite motif containing 13)
- UTP14A (UTP14A small subunit processome component)
- FAM174C (family with sequence similarity 174 member C)
- CEP76 (centrosomal protein 76)
- COL8A2 (collagen type VIII alpha 2 chain)
- HLF (HLF transcription factor, PAR bZIP family member)

Down-regulated or lower (59):
PTK2, ATRAID, ZDHHC6, PUF60, ASS1, ACSL5, H2AC8, COPB2, OXCT1, LHX1, DBR1, COL4A6, EGFR, SUGCT, KAZN, CRYBB1, RUVBL1, CYLD, CDC45, COL5A1, CEP135, AHCYL2, LINC00574, DNAJC7, SATB1,
TMEM230, EIF5A, FN1, MACF1, STAT5B, HLA-DRB6, CASP7, ADCK2, COL18A1, CPOX, GZMK, NGRN, RPN1, RADX, GAPDH, PLEKHM1, MTCL1, ACSL1, NRG1, TFDP1, CRLF1, EPS8L1, ATRX, CTNNA1, CNTLN,
CLEC7A, LSR, CHEK2, LIMK2, NOX1, CHL1, COL10A1, MYL9, DDR1
